# GSE179002_2_v_8_caprin1_mouse

Organism: Mus musculus (genes given as human orthologs)
Source: Harmonizome dataset RummaGEO Gene Perturbation Signatures
Set type: gene perturbation
Association: gene-gene perturbation associations by differential expression of genes across RNA-seq samples from NCBI GEO
Measurement: gene expression by RNA-seq

rna seq wt 0h rep embryonic stem cells (escs) alpha amanitin time escs vs rna seq caprin1 ko clone 8h rep 1 embryonic stem cells (escs) alpha amanitin time caprin escs (RummaGEO, )

Increased expression (785):
AACS, ABCC5, ABHD5, ACLY, ACOX1, ACTR2, ACTR3, ADAM10, ADAM19, ADAMTS9, ADH7, ADORA1, AFF1, AGA, AGO3, ALDH1L2, ALG5, ALS2CL, AMOT, AMZ1, ANKDD1B, ANKH, ANKRD12, ANKRD33B, ANKRD35,
ANO6, ANXA2, ANXA5, AP3S1, APBB1IP, APOBR, APP, AQP8, ARF4, ARFGEF2, ARFIP1, ARG2, ARHGAP31, ARHGEF28, ARHGEF5, ARID5B, ARL1, ARPC2, ARPC5, ASAH1, ASCC3, ASPA, ATF5, ATF6, ATL3,
ATP13A3, ATP1A1, ATP1B1, ATP6AP1, ATP6AP2, ATP6V0A2, ATP6V0B, ATP6V0C, ATP6V0D1, ATP6V0E1, ATP6V1A, ATP6V1B2, ATP6V1C1, ATP6V1D, ATP6V1H, ATP8B4, AZIN1, B2M, B3GALNT1, B4GALT1, B4GALT6, BCL2L15, BGN, BIRC6, BLNK,
BLTP3B, BMAL1, BMI1, BMP8A, BMPER, BST2, BTAF1, C10orf88, C19orf33, C1orf116, C1QTNF2, C2CD2L, C2orf92, C3orf52, C4orf17, CA2, CA8, CALB1, CALM1, CALR, CALU, CAPN2, CAPN6, CAPN7, CAV1,
CAVIN4, CCK, CCL2, CCL5, CCN5, CCNYL1, CD164, CD44, CD53, CD63, CD84, CD9, CDC42SE2, CDH6, CDIPT, CDKL2, CDR2, CDS1, CEMIP, CEP350, CERT1, CHMP2B, CHN2, CHPF2, CHST12,
CHST15, CHSY3, CHUK, CISD2, CITED2, CKAP4, CLCN5, CLIC4, CLOCK, CLTB, CLTC, CMPK1, CMTM3, CMTM7, COBLL1, COCH, COL5A3, COL6A3, COLGALT1, COPB2, CPD, CPEB3, CPEB4, CPED1, CPOX,
CREB3, CRIM1, CRTAP, CRYAB, CRYBG3, CSF1R, CSGALNACT1, CSGALNACT2, CSTB, CTNNA1, CTSA, CTSB, CTSD, CTSK, CTSL, CTXND1, CUBN, CUL5, CXCL12, CXCL16, CYP1A1, CYP51A1, CYSTM1, DAZL, DCAF13,
DCC, DCDC2C, DCN, DDAH1, DDR2, DDX39A, DEGS1, DENND2C, DERL1, DHRS9, DKK1, DNAJB11, DNAJB14, DNAJC13, DNAJC25, DNMT3L, DOCK5, DOP1A, DPP7, DPY19L1, DRAM1, DSE, EBP, EEA1, EGR3,
EHD1, EIF2AK2, EIF2AK3, EIF4G1, EIF5A, ELF1, ELFN1, ELK4, ELOA, ELOVL1, ELOVL7, EMC7, EMP2, ENDOD1, ENTPD7, EPAS1, EPG5, ERGIC2, ERLIN1, ERP44, ESYT2, EVA1A, EXOC5, F2R, FABP3,
FAM120A, FAM3C, FAM91A1, FAP, FAR1, FASN, FBLN2, FBLN5, FBXO33, FBXO4, FDFT1, FDPS, FECH, FERRY3, FGF1, FGF10, FGF2, FGF3, FGF7, FGFR3, FGFR4, FKBP1A, FLNB, FLRT2, FLT1,
FLVCR1, FMN1, FNIP2, FOLR1, FOSL1, FOXF2, FRK, FST, FTH1, FTL, GALNT18, GALNT3, GARS1, GASK1B, GCLC, GCLM, GCNT1, GCNT2, GCSH, GDA, GDAP2, GDF9, GFOD1, GFPT1, GGTA1,
GHRL, GLDN, GLIPR1, GLMP, GLRX2, GLS, GLUD1, GNPTAB, GNS, GOLT1B, GORASP2, GP5, GPAT3, GPD1L, GPD2, GPNMB, GPR149, GPR176, GPR39, GPX2, GREM1, GREM2, GSN, GSTO1, GTF2H1,
HAVCR2, HDC, HGF, HIF1A, HKDC1, HM13, HMGCS1, HMOX1, HS3ST1, HSD17B12, HSD17B7, HSPA9, HTR1B, HTR2A, HTRA1, ICMT, ID4, IDH1, IDI1, IFI27L2, IFIH1, IFNGR2, IFRD1, IGFBP7, IGIP,
IGSF11, IL10RB, IL13RA1, IL33, IL33R, IL6, INHBA, INHBB, INSIG1, IPMK, IQGAP1, IRF4, IRF7, ISG15, ITGA6, ITGB1BP1, ITM2B, ITPRIPL2, ITSN2, JADE1, JAK1, KBTBD8, KCNAB1, KCNE3, KCNE4,
KCNK10, KCNK6, KCTD12, KCTD9, KDELR3, KDR, KIAA0513, KIF5B, KLB, KLF10, KLF4, KLKB1, KMT2C, KPNA4, KPNB1, KRT23, KRT6A, LAMA1, LAMB1, LAMC1, LAMP1, LARP1B, LARP4, LATS1, LDLR,
LETM1, LGALS3, LGALS3BP, LGALS4, LGALS8, LGALS9, LIFR, LINGO2, LIPG, LMNA, LMO4, LMO7, LNPEP, LOX, LPAR2, LRIG1, LRP2, LRP8, LRPAP1, LRRC38, LRRC4C, LRRC59, LRRC8C, LSS, LTBP3,
LTBR, LYN, LYSET, MADD, MAN1A1, MAN1A2, MAN2B2, MAP2K3, MAP3K2, MAPRE1, MARVELD1, MAT2A, MBNL1, MC1R, MCUR1, ME1, MFAP5, MFSD1, MFSD11, MGAT1, MGAT2, MGLL, MIA2, MICAL2, MINDY2,
MINDY3, MME, MMGT1, MMP13, MMP9, MOB3C, MOSPD1, MPP1, MPZL2, MSL3, MSMO1, MTARC2, MTDH, MTHFD2, MTMR10, MTMR2, MTNR1B, MYD88, MYO1C, MYO1D, NAB1, NABP1, NAGPA, NARS1, NBEAL1,
NCAM1, NCKAP1, NCOA4, NEFL, NEK7, NFATC2IP, NGF, NIBAN1, NIBAN2, NID1, NIPAL1, NLN, NOL8, NPFFR1, NPTN, NQO1, NRCAM, NRIP3, NSUN2, NT5DC3, NUCB2, NUCLEOLIN, NUPR1, NUS1, OGFRL1,
OSBPL8, OSTF1, OSTM1, P3H4, PAK2, PANK3, PAPPA, PARP12, PARP14, PCDH19, PCOLCE2, PCYT1A, PDCD6, PDCD6IP, PDE6A, PDE8A, PDGFRA, PDIA3, PDIA5, PDLIM1, PDP2, PDPN, PENK, PIAS3, PIK3AP1,
PIP4K2A, PIP4K2C, PITPNA, PKD1, PLAT, PLAUR, PLEKHH2, PLET1, PLOD3, PMAIP1, PMEPA1, POLR3D, POU4F2, PPM1L, PPP1R16B, PPP2R5B, PPT1, PRELP, PRG4, PRKAA1, PRKAA2, PRKCA, PRKCQ, PRKX, PRLR,
PROS1, PRR13, PRSS35, PSAP, PSAT1, PTDSS1, PTGER4, PTPRM, PTTG1IP, PURA, PWP2, QSOX1, RAB1A, RAB2A, RAB31, RAB7A, RAC1, RASA2, RASGRF2, RBM3, RCN1, RDH11, REEP5, REL, RETREG1,
RFTN2, RIC8A, RIGI, RIN3, RIPK1, RLIM, RMC1, RNASE4, RNASEK, RNF103, RNF6, ROCK1, RPIA, RPN1, RPS6KA4, RRAGC, RSAD2, RTN4R, RTP4, RUNX2, S100A10, S100A11, S100A4, S100A6, S100G,
S1PR1, SAMD9L, SAP18, SATB2, SC5D, SDC4, SDCBP, SEC11C, SEC23A, SEC24A, SEC24D, SEC62, SECISBP2L, SELENOF, SELENOI, SELENOO, SELENOS, SERP1, SERPINB2, SERPINF1, SGK1, SGMS2, SH2D4A, SH3RF2, SHISA5,
SHTN1, SIRT1, SLC12A2, SLC17A5, SLC18A1, SLC20A1, SLC23A2, SLC25A32, SLC26A1, SLC30A4, SLC35A3, SLC35B4, SLC35E1, SLC37A1, SLC38A1, SLC38A2, SLC38A7, SLC39A2, SLC39A8, SLC3A2, SLC41A2, SLC5A6, SLC61A1, SLC66A1, SLC66A2,
SLC6A15, SLC71A1, SLC7A1, SLC7A5, SLC7A6, SLCO2A1, SLCO3A1, SLCO4C1, SLX1A, SMG1, SNX2, SNX25, SNX4, SNX7, SNX9, SOCS2, SOD2, SOX17, SP8, SPARC, SPESP1, SPMAP1, SPON1, SPP1, SQLE,
SRGN, SRM, SRPRB, SSR1, ST3GAL6, STARD4, STAT1, STOM, STT3A, STX3, STXBP5, SUMF1, SURF4, SYNE1, SYNE3, SYPL1, TACR1, TAF4B, TAF7, TAGLN2, TAPT1, TARS1, TAX1BP3, TBC1D24, TBC1D8B,
TBX20, TCF7L2, TDRD7, TEAD4, TFF1, TFPI, TFPI2, TGFBR2, THBD, THBS1, THY1, TIMP1, TIMP2, TIMP3, TINAGL1, TLR3, TLR4, TM4SF1, TM9SF3, TMC5, TMED2, TMED5, TMED7, TMED8, TMEM106B,
TMEM120B, TMEM144, TMEM150A, TMEM33, TMEM41B, TMEM62, TMEM72, TMF1, TMOD3, TMPPE, TNFAIP2, TNFRSF21, TNN, TNPO1, TNS4, TOGARAM1, TOLLIP, TOM1, TOP1, TOR1AIP1, TOR1AIP2, TOR3A, TPBGL, TRAK2, TRAM1,
TRAPPC8, TRIM2, TRIM25, TRIM36, TRIM65, TRIP11, TRPC6, TRPM6, TSLIG3A, TTC14, TTC39B, TTN, TWF1, TXNDC5, UAP1, UAP1L1, UBA6, UBE2Q2, UBQLN2, UCK2, UFM1, UGCG, UGGT2, UPK1B, USO1,
USP16, USP18, USP48, USP9X, UXS1, VCAM1, VIT, VMP1, VPS26A, VPS33A, VPS35, WASHC2C, WASHC5, WDR1, WNT4, WSB2, XAF1, XPOT, YIPF5, YIPF6, YKT6, YOD1, YWHAZ, ZBTB7A, ZC3H7A,
ZC3HAV1, ZDHHC20, ZDHHC24, ZFAND2A, ZFC3H1, ZFP36L2, ZFP42, ZMPSTE24, ZNF449, ZZEF1

Study: GSE179002
Link: https://rummageo.com/term-search?q=GSE179002
